CPC006 RMGI 6H-tg101348-11.1
Homo sapiens, Enrichr library LINCS L1000 Chem Pert

Set type: genes differentially expressed after treatment with a drug or compound
Resource: https://clue.io/

Up-regulated or higher (113):
- AAK1 (AP2 associated kinase 1)
- ABI2 (abl interactor 2)
- ABI3BP (ABI family member 3 binding protein)
- ADH5 (alcohol dehydrogenase 5 (class III), chi polypeptide)
- AGK (acylglycerol kinase)
- AGO2 (argonaute RISC catalytic component 2)
- AHCYL2 (adenosylhomocysteinase like 2)
- AKR1C2 (aldo-keto reductase family 1 member C2)
- ALOX5AP (arachidonate 5-lipoxygenase activating protein)
- AMDHD2 (amidohydrolase domain containing 2)
- ANKRD36BP2 (ankyrin repeat domain 36B pseudogene 2)
- ANP32A (acidic nuclear phosphoprotein 32 family member A)
- APBA1 (amyloid beta precursor protein binding family A member 1)
- APBB2 (amyloid beta precursor protein binding family B member 2)
- APOBEC3A (apolipoprotein B mRNA editing enzyme catalytic subunit 3A)
- APOC4 (apolipoprotein C4)
- APOE (apolipoprotein E)
- APRT (adenine phosphoribosyltransferase)
- ASGR2 (asialoglycoprotein receptor 2)
- ATAD2 (ATPase family AAA domain containing 2)
- AVEN (apoptosis and caspase activation inhibitor)
- B3GALT4 (beta-1,3-galactosyltransferase 4)
- BCAP29 (B cell receptor associated protein 29)
- BMP10 (bone morphogenetic protein 10)
- BRCA2 (BRCA2 DNA repair associated)
- C1orf35 (chromosome 1 open reading frame 35)
- C2CD2L (C2CD2 like)
- C5 (complement C5)
- CAPN10 (calpain 10)
- CAPNS1 (calpain small subunit 1)
- CBLL1 (Cbl proto-oncogene like 1)
- CCDC85B (coiled-coil domain containing 85B)
- CCKBR (cholecystokinin B receptor)
- CCND2 (cyclin D2)
- CCR3 (C-C motif chemokine receptor 3)
- CDC42BPA (CDC42 binding protein kinase alpha)
- CDK13 (cyclin dependent kinase 13)
- CNMD (chondromodulin)
- CPA2 (carboxypeptidase A2)
- CRTC3 (CREB regulated transcription coactivator 3)
- CRY2 (cryptochrome circadian regulator 2)
- CSF3R (colony stimulating factor 3 receptor)
- CYP2E1 (cytochrome P450 family 2 subfamily E member 1)
- CYP46A1 (cytochrome P450 family 46 subfamily A member 1)
- CYP51A1 (cytochrome P450 family 51 subfamily A member 1)
- DDX19A (DEAD-box helicase 19A)
- DDX27 (DEAD-box helicase 27)
- DERA (deoxyribose-phosphate aldolase)
- DGAT1 (diacylglycerol O-acyltransferase 1)
- DNAH3 (dynein axonemal heavy chain 3)
- DNTTIP2 (deoxynucleotidyltransferase terminal interacting protein 2)
- EBP (EBP cholestenol delta-isomerase)
- EI24 (EI24 autophagy associated transmembrane protein)
- EIF4B (eukaryotic translation initiation factor 4B)
- FAM184A (family with sequence similarity 184 member A)
- FBXL12 (F-box and leucine rich repeat protein 12)
- FLT1 (fms related receptor tyrosine kinase 1)
- GABBR2 (gamma-aminobutyric acid type B receptor subunit 2)
- GFAP (glial fibrillary acidic protein)
- GFI1 (growth factor independent 1 transcriptional repressor)
- GNAI3 (G protein subunit alpha i3)
- GP2 (glycoprotein 2)
- GUCY1B2 (guanylate cyclase 1 soluble subunit beta 2 (pseudogene))
- HAB1
- HADHA (hydroxyacyl-CoA dehydrogenase trifunctional multienzyme complex subunit alpha)
- HESX1 (HESX homeobox 1)
- HIGD1B (HIG1 hypoxia inducible domain family member 1B)
- HMOX2 (heme oxygenase 2)
- HUS1 (HUS1 checkpoint clamp component)
- IFT122 (intraflagellar transport 122)
- IGSF3 (immunoglobulin superfamily member 3)
- ITGA8 (integrin subunit alpha 8)
- ITM2B (integral membrane protein 2B)
- KIF15 (kinesin family member 15)
- KIF18B (kinesin family member 18B)
- LOC145678
- LOXL2 (lysyl oxidase like 2)
- LRPAP1 (LDL receptor related protein associated protein 1)
- NEU2 (neuraminidase 2)
- NPRL3 (NPR3 like, GATOR1 complex subunit)
- NSG2 (neuronal vesicle trafficking associated 2)
- ODR4 (odr-4 GPCR localization factor homolog)
- P4HA2 (prolyl 4-hydroxylase subunit alpha 2)
- PAGR1 (PAXIP1 associated glutamate rich protein 1)
- PIK3R3 (phosphoinositide-3-kinase regulatory subunit 3)
- PKP3 (plakophilin 3)
- PLXDC1 (plexin domain containing 1)
- PLXNA1 (plexin A1)
- POLR1HASP (POLR1H antisense, pseudogene)
- PPP1R7 (protein phosphatase 1 regulatory subunit 7)
- PSMD13 (proteasome 26S subunit, non-ATPase 13)
- PTMA (prothymosin alpha)
- RETREG2 (reticulophagy regulator family member 2)
- RETSAT (retinol saturase)
- RFX1 (regulatory factor X1)
- SLC22A1 (solute carrier family 22 member 1)
- STX1A (syntaxin 1A)
- TAF1A (TATA-box binding protein associated factor, RNA polymerase I subunit A)
- TAX1BP1 (Tax1 binding protein 1)
- TRIM13 (tripartite motif containing 13)
- ZNF287 (zinc finger protein 287)
- ZNF821 (zinc finger protein 821)
- ZNF83 (zinc finger protein 83)
- ZNF839 (zinc finger protein 839)
- ZNF84 (zinc finger protein 84)
- ZNF862 (zinc finger protein 862)
- ZNF91 (zinc finger protein 91)
- ZNF93 (zinc finger protein 93)
- ZNHIT1 (zinc finger HIT-type containing 1)
- ZNRF4 (zinc and ring finger 4)
- ZP2 (zona pellucida glycoprotein 2)
- ZPBP (zona pellucida binding protein)
- ZRSR2 (zinc finger CCCH-type, RNA binding motif and serine/arginine rich 2)

Down-regulated or lower (105):
- ABHD2 (abhydrolase domain containing 2, acylglycerol lipase)
- ADCY2 (adenylate cyclase 2)
- AKR1B1 (aldo-keto reductase family 1 member B)
- AKT3 (AKT serine/threonine kinase 3)
- ALMS1 (ALMS1 centrosome and basal body associated protein)
- ANKRD12 (ankyrin repeat domain 12)
- ANXA11 (annexin A11)
- AOX1 (aldehyde oxidase 1)
- AP1M2 (adaptor related protein complex 1 subunit mu 2)
- AP3D1 (adaptor related protein complex 3 subunit delta 1)
- APOOL (apolipoprotein O like)
- ARHGAP33 (Rho GTPase activating protein 33)
- ASCL3 (achaete-scute family bHLH transcription factor 3)
- ATP2A3 (ATPase sarcoplasmic/endoplasmic reticulum Ca2+ transporting 3)
- ATP2C1 (ATPase secretory pathway Ca2+ transporting 1)
- ATP5PD (ATP synthase peripheral stalk subunit d)
- ATP6V1D (ATPase H+ transporting V1 subunit D)
- B3GNT3 (UDP-GlcNAc:betaGal beta-1,3-N-acetylglucosaminyltransferase 3)
- BAHCC1 (BAH domain and coiled-coil containing 1)
- BBIP1 (BBSome interacting protein 1)
- BEX4 (brain expressed X-linked 4)
- BMAL1 (basic helix-loop-helix ARNT like 1)
- BMP1 (bone morphogenetic protein 1)
- BNC2 (basonuclin zinc finger protein 2)
- BPESC1 (blepharophimosis, epicanthus inversus and ptosis candidate 1)
- C1orf50 (chromosome 1 open reading frame 50)
- CACNA1A (calcium voltage-gated channel subunit alpha1 A)
- CASKIN2 (CASK interacting protein 2)
- CASP3 (caspase 3)
- CCDC106 (coiled-coil domain containing 106)
- CD58 (CD58 molecule)
- CD81 (CD81 molecule)
- CDC14B (cell division cycle 14B)
- CDC25B (cell division cycle 25B)
- CDC42EP2 (CDC42 effector protein 2)
- CDK5R1 (cyclin dependent kinase 5 regulatory subunit 1)
- CENPS (centromere protein S)
- CHRNA3 (cholinergic receptor nicotinic alpha 3 subunit)
- CLCNKB (chloride voltage-gated channel Kb)
- CLEC7A (C-type lectin domain containing 7A)
- CLN3 (CLN3 lysosomal/endosomal transmembrane protein, battenin)
- COL2A1 (collagen type II alpha 1 chain)
- CREB1 (cAMP responsive element binding protein 1)
- CXCR5 (C-X-C motif chemokine receptor 5)
- DCUN1D4 (defective in cullin neddylation 1 domain containing 4)
- DDR1 (discoidin domain receptor tyrosine kinase 1)
- DDX18 (DEAD-box helicase 18)
- DHX29 (DExH-box helicase 29)
- DSCC1 (DNA replication and sister chromatid cohesion 1)
- DTX2 (deltex E3 ubiquitin ligase 2)
- EIF3M (eukaryotic translation initiation factor 3 subunit M)
- EIF4E2 (eukaryotic translation initiation factor 4E family member 2)
- EIF5A (eukaryotic translation initiation factor 5A)
- EP300 (EP300 lysine acetyltransferase)
- FAM162A (family with sequence similarity 162 member A)
- FAM50A (family with sequence similarity 50 member A)
- FKBP4 (FKBP prolyl isomerase 4)
- FPGS (folylpolyglutamate synthase)
- FSD1 (fibronectin type III and SPRY domain containing 1)
- GAPDH (glyceraldehyde-3-phosphate dehydrogenase)
- GATA1 (GATA binding protein 1)
- GATA3 (GATA binding protein 3)
- GGA1 (golgi associated, gamma adaptin ear containing, ARF binding protein 1)
- GM2A (ganglioside GM2 activator)
- GNG5 (G protein subunit gamma 5)
- GPR63 (G protein-coupled receptor 63)
- GTF2IRD1 (GTF2I repeat domain containing 1)
- GTF3A (general transcription factor IIIA)
- HBB (hemoglobin subunit beta)
- HEBP1 (heme binding protein 1)
- HLA-DMA (major histocompatibility complex, class II, DM alpha)
- HLTF (helicase like transcription factor)
- HOOK1 (hook microtubule tethering protein 1)
- HSPG2 (heparan sulfate proteoglycan 2)
- IFNAR1 (interferon alpha and beta receptor subunit 1)
- IFNW1 (interferon omega 1)
- IGFBP3 (insulin like growth factor binding protein 3)
- IGHM (immunoglobulin heavy constant mu)
- IL21R (interleukin 21 receptor)
- KIF17 (kinesin family member 17)
- KLHL22 (kelch like family member 22)
- KLHL23 (kelch like family member 23)
- LAMA3 (laminin subunit alpha 3)
- LHX1 (LIM homeobox 1)
- LINC01565 (long independently transcribed non-coding RNA 1565)
- LPGAT1 (lysophosphatidylglycerol acyltransferase 1)
- MBOAT7 (membrane bound acylglycerophosphatidylinositol O-acyltransferase MBOAT7)
- NMT1 (N-myristoyltransferase 1)
- NRIP3 (nuclear receptor interacting protein 3)
- NUDT7 (nudix hydrolase 7)
- PCLAF (PCNA clamp associated factor)
- PDPK1 (3-phosphoinositide dependent protein kinase 1)
- POP4 (POP4 ribonuclease P/MRP subunit)
- PRDX2 (peroxiredoxin 2)
- PROS1 (protein S)
- QTGAL (queuosine-tRNA galactosyltransferase)
- RFX5 (regulatory factor X5)
- RUVBL1 (RuvB like AAA ATPase 1)
- SH3BP5 (SH3 domain binding protein 5)
- SMNDC1 (survival motor neuron domain containing 1)
- SPEN (spen family transcriptional repressor)
- TGFB1 (transforming growth factor beta 1)
- TRAM2 (translocation associated membrane protein 2)
- USP14 (ubiquitin specific peptidase 14)
- XRCC4 (X-ray repair cross complementing 4)
